Set: valproic acid-497
Species: Homo sapiens
Database: Harmonizome dataset CMAP Signatures of Differentially Expressed Genes for Small Molecules
Set type: small molecule perturbation
Association: gene-small molecule associations by differential expression of gene following small molecule perturbation
Measurement: gene expression by microarray

Increased expression (99):
- WDR48 (WD repeat domain 48)
- NMNAT2 (nicotinamide nucleotide adenylyltransferase 2)
- BICD1 (BICD cargo adaptor 1)
- FSCN1 (fascin actin-bundling protein 1)
- ULBP2 (UL16 binding protein 2)
- ZDHHC11 (zDHHC palmitoyltransferase 11)
- RNF185 (ring finger protein 185)
- RND2 (Rho family GTPase 2)
- IL4R (interleukin 4 receptor)
- SGCE (sarcoglycan epsilon)
- MOGAT2 (monoacylglycerol O-acyltransferase 2)
- GMIP (GEM interacting protein)
- TM7SF3 (transmembrane 7 superfamily member 3)
- STX2 (syntaxin 2)
- GAB2 (GRB2 associated binding protein 2)
- ATP4B (ATPase H+/K+ transporting subunit beta)
- SUSD4 (sushi domain containing 4)
- FYN (FYN proto-oncogene, Src family tyrosine kinase)
- AAMDC (adipogenesis associated Mth938 domain containing)
- RGS3 (regulator of G protein signaling 3)
- HTR1E (5-hydroxytryptamine receptor 1E)
- ATXN8OS (ATXN8 opposite strand lncRNA)
- CDKN2A (cyclin dependent kinase inhibitor 2A)
- TTC28 (tetratricopeptide repeat domain 28)
- LGMN (legumain)
- SFXN3 (sideroflexin 3)
- ICAM1 (intercellular adhesion molecule 1)
- CORO1A (coronin 1A)
- RBMS2 (RNA binding motif single stranded interacting protein 2)
- GLRX (glutaredoxin)
- WHR1 (winged helix repair factor 1)
- DST (dystonin)
- MAPT (microtubule associated protein tau)
- MVP (major vault protein)
- MUL1 (mitochondrial E3 ubiquitin protein ligase 1)
- RRP12 (ribosomal RNA processing 12 homolog)
- CORO2A (coronin 2A)
- BACE1 (beta-secretase 1)
- FCGR1BP (Fc gamma receptor Ib, pseudogene)
- ZCCHC24 (zinc finger CCHC-type containing 24)
- CRY1 (cryptochrome circadian regulator 1)
- LIN7B (lin-7 cell polarity scaffold B)
- PRDM14 (PR/SET domain 14)
- SMCO4 (single-pass membrane protein with coiled-coil domains 4)
- HSPA12A (heat shock protein family A (Hsp70) member 12A)
- BCL2L14 (BCL2 like 14)
- ANG (angiogenin)
- IFIT2 (interferon induced protein with tetratricopeptide repeats 2)
- CER1 (cerberus 1, DAN family BMP antagonist)
- CD44 (CD44 molecule (IN blood group))
- RRAGD (Ras related GTP binding D)
- CTTN (cortactin)
- POP1 (POP1 ribonuclease P/MRP subunit)
- MTO1 (mitochondrial tRNA translation optimization 1)
- ARMH3 (armadillo like helical domain containing 3)
- KREMEN2 (kringle containing transmembrane protein 2)
- ARHGEF10 (Rho guanine nucleotide exchange factor 10)
- STARD5 (StAR related lipid transfer domain containing 5)
- KLK8 (kallikrein related peptidase 8)
- PCSK7 (proprotein convertase subtilisin/kexin type 7)
- DPEP1 (dipeptidase 1)
- C2CD2L (C2CD2 like)
- PPM1E (protein phosphatase, Mg2+/Mn2+ dependent 1E)
- GSDMB (gasdermin B)
- ORAI2 (ORAI calcium release-activated calcium modulator 2)
- GYPB (glycophorin B (MNS blood group))
- ADGRA2 (adhesion G protein-coupled receptor A2)
- KIF5C (kinesin family member 5C)
- GGA2 (golgi associated, gamma adaptin ear containing, ARF binding protein 2)
- RRBP1 (ribosome binding protein 1)
- GNAI2 (G protein subunit alpha i2)
- RAB29 (RAB29, member RAS oncogene family)
- FAM162A (family with sequence similarity 162 member A)
- REEP1 (receptor accessory protein 1)
- GADD45A (growth arrest and DNA damage inducible alpha)
- NR4A1 (nuclear receptor subfamily 4 group A member 1)
- SHFL (shiftless antiviral inhibitor of ribosomal frameshifting)
- PADI1 (peptidyl arginine deiminase 1)
- RITA1 (RBPJ interacting and tubulin associated 1)
- SLC9A5 (solute carrier family 9 member A5)
- GSK3A (glycogen synthase kinase 3 alpha)
- SSUH2 (ssu-2 homolog)
- EPHB1 (EPH receptor B1)
- ZZEF1 (zinc finger ZZ-type and EF-hand domain containing 1)
- DNAJC12 (DnaJ heat shock protein family (Hsp40) member C12)
- MAGEH1 (MAGE family member H1)
- NOTCH3 (notch receptor 3)
- ENO2 (enolase 2)
- WSCD1 (WSC domain sialate O sulfotransferase 1)
- PHF21A (PHD finger protein 21A)
- CDH15 (cadherin 15)
- PBXIP1 (PBX homeobox interacting protein 1)
- RORC (RAR related orphan receptor C)
- CYFIP2 (cytoplasmic FMR1 interacting protein 2)
- CYP46A1 (cytochrome P450 family 46 subfamily A member 1)
- PDLIM7 (PDZ and LIM domain 7)
- ITGA6 (integrin subunit alpha 6)
- TSPYL2 (TSPY like 2)
- EFNA3 (ephrin A3)

Decreased expression (99):
THNSL2, TREML2, ASPSCR1, TANC2, SYNPO, MPDU1, CCDC85C, SOX21, ZNF180, AVEN, ACAD10, PWP2, PNRC1, PRSS23, FANCF, CLN6, LOC100286895, PHOX2A, RAD54L, MYO19, AXIN1, SLC35A5, TRAPPC12, TMEM39B, MAS1,
FGF13, DCPS, PLCXD1, CD320, P2RY6, LINC00574, CCNP, BANP, CEACAM4, DGAT1, JOSD1, KIFC1, NUDT15, TRAPPC14, PTPRT, TSHZ2, TMED1, KEAP1, AAAS, CENPS, SMPD2, GAL3ST4, CDCA8, KIR2DL5A, KRT8P12,
FAM153A, EVPL, MTERF3, EPCIP, SECISBP2, NR2C2, CD5, GPR87, CLXN, CFAP69, GREB1L, RNF220, PON3, TMEM168, PPCS, KIR2DL3, NOC4L, TNS4, CLCN5, ONECUT2, EXOC6B, AP4M1, FTCD, GALR3, CEP41,
TET3, CD79A, CETN1, MALL, DRP2, KIFAP3, PTPN7, HOXC4, GTPBP6, CLCN6, PNMA3, TLR5, CDK6, HMX1, CCDC71, CHKB, PSCA, EXOSC9, KLK7, ERCC2, CDK3, STRA13, TRAC, NFKBIL1
